# CDCA7L

Organism: Homo sapiens
Source: CM4AI KOLF21J CRISPRi Gene Perturbation Atlas, Harmonizome

Up-regulated genes (232):
ABCA10 ACP2 ACP4 ACSL5 ACSM2B ADAD2 ADAMTSL2 ADGRA1 ADRB1 AKR1B15 AKT1 ALDH8A1 ANXA2R APLN APOBEC1 ARHGEF6 ARMH2 ATP13A4 ATP4B AURKB BACE2 BIN2 BLNK BMP5 BOLL
C11orf16 C11orf87 C1QL3 C1QTNF9 CA6 CA7 CABCOCO1 CAP2 CARD9 CD79A CDA CEACAM8 CEP83 CGB1 CHADL CHEK1 CHI3L1 CHI3L2 CHRNA1 CHRND CIMAP1D CLASP1 CLEC2D CLEC7A CLIC1
CXCR4 CXorf58 CXorf65 CYBB CYP24A1 CYP2A6 DAPP1 DDX19B DGCR6 DIPK2B DMP1 DNAAF6 DUSP8 ETV7 FAM209B FAM81B FBXO44 FBXW12 FCRL1 FGF17 FGL2 GALR3 GBP1 GDF10 GGT5
GIPC3 GJD4 GLOD5 GLRA3 GMFG GNGT2 GOLPH3L GOSR2 GPR12 GPR21 GPR83 HAVCR1 HCRT HHATL HIVEP1 HLA-DRB1 HNF1B IGIP IL10RA IL19 IL1RN IL31RA IL40 IRX1 IRX4
ISL1 KAZALD1 KCNA5 KCNJ1 KCNJ15 KCNV1 KHDC3L KIF1C KIF9 KLRG1 L1TD1 LAMA3 LEO1 LGALS3 LILRB3 LPAR5 LYNX1 MAB21L1 MAB21L3 MAG MAS1 ME2 MS4A15 MTMR3 MTNR1B
MUSK MYEOV MYL10 MYOC NDNF NHERF2 NIPBL NKX2-4 NUF2 NUGGC NUPR1 NUTM2F NXPH3 OCA2 OLAH OR2D3 OR2J2 OR52H1 OTOF OVOL1 OVOL3 P2RX3 P2RX6 PAGE4 PCDHGA12
PCDHGA4 PCDHGB5 PDHB PDK4 PENK PHF21B PHGR1 PLSCR2 PMCH PPP1R3C PRG2 PRRT1B PRXL2C PSG9 PURA RCC1 RETN RGCC RGS12 RHOJ RHOXF2 RNF148 RNFT2 ROPN1 ROPN1B
RPAP3 RPL10A RSPO1 RXFP2 SCGB1A1 SCML4 SHB SHCBP1L SHOX2 SIGLEC15 SLA SLC38A8 SLC45A2 SLC6A18 SLC9A9 SMIM38 SMIM40 SPATA22 SPINK9 TAFA3 TAGLN TECRL TEX52 TGM1 THRSP
THSD8 TLR1 TM4SF4 TMED3 TMEM119 TMEM89 TNFSF15 TRAF5 TRIM50 TRIM55 TRMT44 TTC16 TTC27 TXNDC8 UBE2L5 UBE3A UBXN10 USH1G USP29 VWA7 WIPI1 ZBTB1 ZDHHC23 ZER1 ZIM2
ZNF341 ZNF441 ZNF493 ZNF534 ZNF575 ZNF596 ZNF660
